# CPC010 VCAP 6H-BRD-A18725729-10.0

Organism: Homo sapiens
Source: Enrichr library LINCS L1000 Chem Pert
Set type: genes differentially expressed after treatment with a drug or compound
Resource: https://clue.io/

Up-regulated or higher (56):
AASS ADH5 AFAP1 ALDH3A1 ANK1 APOE BATF BSPRY C11orf71 C5 CA12 CASP1 CBFA2T2 CCDC59 CCL25 CDHR1 CENPC COL1A1 CYLD DBH DICER1 DPT DSG2 EML3 ERLIN1
FGA FN1 FOXC2 GABRB3 GHR GRN HNF4G HOMER2 HSP90B1 HSPH1 IGHM IKBKE KLHL21 LAP3 MELK NAXD NOTCH1 NPHP4 NREP NRG1 PHGDH PLCE1 PRCP PTK2B PTMA
REG1CP SORBS3 SPAG7 SYNGR3 TLCD3A ZNF586

Down-regulated or lower (17):
- LYRM1 (LYR motif containing 1)
- PRKG1 (protein kinase cGMP-dependent 1)
- PLS1 (plastin 1)
- CPSF7 (cleavage and polyadenylation specific factor 7)
- ACKR4 (atypical chemokine receptor 4)
- REX1BD (required for excision 1-B domain containing)
- ARHGAP25 (Rho GTPase activating protein 25)
- COPB2 (coat protein complex I subunit beta 2)
- ZNF451 (zinc finger protein 451)
- PKIG (cAMP-dependent protein kinase inhibitor gamma)
- CSPG4 (chondroitin sulfate proteoglycan 4)
- SMNDC1 (survival motor neuron domain containing 1)
- CCDC144A (coiled-coil domain containing 144A)
- ING1 (inhibitor of growth family member 1)
- QTGAL (queuosine-tRNA galactosyltransferase)
- ADRA1A (adrenoceptor alpha 1A)
- BTBD7 (BTB domain containing 7)
